Cell-essential genes in U-87MG ATCC
Homo sapiens, BioGRID ORCS

To identify gene hits at an FDR < 0.05, ORCS estimated FDRs for the CERES Avana dataset using customized gold-standard positive and negative sets of genes. The custom positive set included genes essential in at least 90% of cell lines in both the CERES Avana dataset (PMID:29083409) and the 10 lines included in Bertomeu et al. (PMID:29038160). The custom negative set included genes essential in zero cell lines from one of the two datasets and in <=10% of the other dataset.

Cells: U-87MG ATCC (Glioblastoma Cell Line)
Setup: Timecourse, 21 Days
Phenotype: cell proliferation
Library: Avana (CRISPRn, knockout, Cas9)
Format: Pool, negative selection
Genes scored: 17670
Analysis: CERES
Hit criterion: Score.2 (FDR) < 0.05
Study: Meyers RM (2017), PMID 29083409

Hits (1558):
TBC1D3C, PSMB3, RPS29, MED11, WEE1, RPL23, POLR3B, SS18L2, AARS1, RPL12, RAN, RPL8, VCP, ATP6V0C, SARS1, PRELID1, RPS11, DDX56, SLC39A7, POLR2L, CDC23, PSMA6, NIP7, POLR3A, CDC123,
RACK1, SNW1, PRPF19, FARSB, RRM2, RPL5, FCF1, POLR1C, DDX41, SF3B5, SF1, EEF2, COPB1, PSMD14, BUD23, RPL37, SNRPA1, BUB3, RPS9, RBM22, LUC7L3, GPN1, WDR43, PSMA3, PSMA1,
RUVBL1, NUP93, HYOU1, SNRNP200, PCF11, TMED7, GINS1, CKAP5, DDB1, LSM2, RPL9, DAD1, SRSF2, BUD31, SF3B4, RPL27, YARS1, DPAGT1, SRSF3, VPS25, SNRPE, EIF2S1, SNRPB, PSMB6, PSMA5,
KIF11, NARS1, RPS8, SAP30BP, DYNLRB1, POLR2J, HNRNPK, FAU, ANKLE2, CCT3, ZPR1, DHX37, SPOUT1, NHLRC2, VARS1, SRSF7, MYC, CDK1, RPL18, RPS20, PSMA2, XRN2, RPS27A, DDX55, SPC24,
POLD3, RPS15A, THAP1, CLNS1A, CDC42, PSMB5, PRPF38B, PSMD7, PSMB4, RPL10A, SBDS, POLE2, COPG1, TRAPPC1, TRAPPC3, CRNKL1, NEDD1, PSMD4, PSMG4, POLR3H, TAF6, CHAF1B, ETF1, GINS2, HAUS5,
PHF5A, RPL4, ECD, POLR2A, AIRIM, COPA, RNPC3, DDX10, XRCC6, PCNA, PRPF8, POLR3K, RSL24D1, HDAC3, UTP4, RPS16, SUPT6H, SNRPD1, DONSON, MASTL, RPL32, CDK7, TXNL4A, NUDT21, GTF2B,
SNAPC3, ATP6V1F, NOP2, NUF2, CDC27, RPL37A, INTS11, ATP6V1B2, RPS6, FMC1-LUC7L2, AURKB, COPS6, CDC16, ESPL1, PMF1, CDC7, SNAPC1, COPB2, HAUS1, LRR1, MCM5, DBR1, ARCN1, ALG11, POLR2D,
RPS3, GGPS1, DHX8, RFC3, PDCD2, DNAJC17, CDC20, SMU1, PAFAH1B1, POP5, CDC45, SF3A1, GTF3A, WDR82, RAD21, WDR75, EIF5, PABPN1, ANAPC11, NDC80, URB1, CPSF4, EIF3A, NIFK, SFPQ,
NFS1, CIAO3, HEATR1, NCBP2, PWP2, PLA2G10, POLR2I, KPNB1, CCNA2, EXOSC6, DNAJC9, TOP2A, TUT1, RPS13, SEC61A1, TRRAP, ERH, ATP2A2, POLR2B, CCT4, WBP11, PSMC3, YJU2, CCDC86, SUPT5H,
RPS3A, RUVBL2, TBC1D3H, PRPF6, CTCF, NCAPG, TRMT112, FBL, SYS1, NOP58, DYNC1I2, CCND1, U2AF2, RPF1, RACGAP1, NSA2, CDCA8, ZNHIT2, RPL35, TSR1, DDX49, MTBP, DDX47, HNRNPC, POLR2C,
MAK16, ANAPC2, RPL36, SMC2, SRSF11, RPS19, DHDDS, TOP3A, POLR1A, NUS1, ZMAT2, PDRG1, RNGTT, SNRNP70, TIMELESS, BUB1B, CDK9, PELO, SNRPF, ECT2, UBTF, PRMT5, DYNC1H1, TRAPPC4, DTL,
NOP56, ALG2, RPL7A, SDE2, UBL5, EIF4A1, NOL10, PSMD2, YRDC, PAK1IP1, TARS1, EIF3CL, CHMP4B, LTO1, BRF2, TNPO3, SF3B3, RRP12, ATP6V1A, PLK1, SMC4, PCBP1, CLP1, SCFD1, CPSF1,
MIS18BP1, TRNT1, RMP64, SSU72, MTREX, RPA1, WDR77, PPIL4, MFAP1, PPP1R2, SENP6, MED30, ISCU, PRIM1, SNAPC5, RCC1, PFDN2, NELFB, SEC13, RPL18A, QARS1, NSF, THOC1, NUTF2, RRP15,
SLC7A6OS, ATP6V0B, EXOSC8, POLD1, PSMC6, RNPS1, RPS18, UFD1, SEM1, TUBB, RRM1, INTS9, COPS3, PSMA7, AURKA, SF3B1, PUF60, HSPA9, RPL24, KIF18A, SRP54, RFC2, TXN, RRN3, RBM39,
PRPF31, ELP3, EXOSC4, EEF1G, TOMM22, UTP20, ORC6, PSMA4, ACTL6A, RIOK1, SNRPC, EEF1A1, EIF3B, RPP40, RPL38, BIRC5, CDC5L, KARS1, CHMP6, RABGGTB, TOPBP1, TBL3, EXOSC3, GEMIN5, CSNK2B,
INTS7, NOP10, SRP72, SMG1, MMS22L, CDC73, POLR2K, COPE, HSPA5, PMPCA, CHERP, PCBP2, WDR18, SNRPD2, GUK1, SNAPC2, WDR12, RAE1, HAUS6, PRPF38A, NACA, UTP3, TINF2, CCT2, USP36,
RBBP5, CDC6, UTP15, SUPT16H, CNOT3, DDX27, DSN1, MED4, ESF1, RPP21, SYF2, SF3A2, SMN2, HSPE1, GSPT1, EIF3D, NUP133, TCP1, TAF5, EIF1AD, GRB2, TAF1C, RPS25, H3C15, SBNO1,
ANAPC5, IK, CENATAC, YKT6, RPS28, SSRP1, DHX15, NMD3, CENPW, PSMD12, LSM4, RPL15, NPAT, NAE1, DDX54, RPAP2, ALG1, NAA50, DARS1, TANGO6, CWC22, CSE1L, NOC3L, PAXBP1, RPA3,
ATF4, CDK2, RBM8A, EIF4A3, RPL14, STX5, DHPS, XAB2, PSMD3, MEPCE, COPS4, BRIX1, CCNK, SOD1, MED7, ALDOA, RBM17, SNRPG, RPL13, PSMB1, POLA2, SRBD1, PSMC5, LSM7, MTOR,
U2AF1, NUP43, SUMO2, PSMD13, KRI1, PSMD6, POLR2E, MARS1, RRS1, MED8, PRMT1, ZBTB35, BMS1, NOC4L, EXOSC7, SNRNP35, ANAPC1, ARMC7, GTF2E2, WDR74, ILF3, GTPBP4, XPO1, DCTN2, PELP1,
PMPCB, GEMIN4, COX17, IMP4, RPL26, NRDE2, PDCD11, KANSL3, POLR3C, SRPRA, POLR1B, SMG6, RPN1, ZBTB11, WDR46, NCAPD3, TRAPPC11, SPC25, PPP1R10, KTI12, GPS1, NLE1, CHD4, PKM, SMARCB1,
CLTC, TMA16, C19orf53, ACTR2, EIF4E, RPL7, CHEK1, NOB1, DMAP1, SRSF10, MDN1, TICRR, OSGEP, GINS3, SNRPD3, RPS17, PRRC2A, TBCB, RPS14, NAA15, INTS3, EIF3I, EIF3H, PSMC2, RPL27A,
BCLAF1, EIF2B3, WDR3, NEDD8, RPS15, DUT, CIAPIN1, RPA2, BDP1, FOXD4, RPAIN, NSMCE3, VIRMA, RPS24, PPP4C, BORA, MCM2, PFN1, SRP14, PPWD1, RPL7L1, NUP85, BUD13, RGPD6, CRCP,
RPLP0, TUBGCP2, ELOB, VPS13D, SNRNP27, GINS4, EXOSC10, NCAPG2, PFDN6, BRF1, EIF2B2, DHX33, DDX21, GAPDH, USPL1, IARS1, TRAPPC5, NOLC1, PPP2R1A, NUP88, COPS2, BOP1, RPLP2, ARL2, ZNF830,
KIN, CIAO1, POLR2G, DDX18, SNRNP25, THOC7, CHAF1A, EXOSC2, EBNA1BP2, PPP1R12A, RPL11, RPL6, WDR5, COPS5, SAP18, AKIRIN2, FIP1L1, IPO7, BYSL, TSEN54, GNL2, PRELID3B, CDCA5, AQP7, DCTN5,
SEH1L, SNIP1, CCDC59, LYRM4, EFL1, H2BC11, KRR1, EPRS1, CARS1, PRPF4, ARIH1, RPS12, HARS1, PHB1, GFER, POLR1E, SRFBP1, YAE1, SNU13, PPP1R8, SMC3, DDX23, CHMP2A, GPN2, ELP5,
POLR3F, RPL19, RIOK2, WDHD1, NOL9, NFYC, PSMG1, TBCC, RPS7, UBA2, POLE, ISY1, SRRM1, PRC1, CEBPZ, PNN, ST20-MTHFS, TTK, NCAPH2, NVL, PSMD1, DDX24, DCLRE1B, RPP14, AFG2B,
SACM1L, SPCS3, VPS28, FBXO5, KAT8, NAT10, RBM42, CIAO2B, UBR4, INCENP, EIF3G, PSMB2, PKMYT1, NOP53, GBF1, CACTIN, NUP62, LSG1, DDX51, MED17, NEMF, ATP6V1E1, MED6, CWF19L2, CDAN1,
INTS5, SRP19, RPL3, CDC37, STX18, GRPEL1, TONSL, HNRNPH1, HSPD1, PES1, SRSF1, MRTO4, TFDP1, TIMM10, ELP1, OR4F4, TAF7, LONP1, MBTPS1, VPS41, MCM7, FAM86B1, PPIA, DDOST, TTI1,
AHCTF1, DDX6, SNUPN, SYMPK, DNAAF10, ABCE1, CLSPN, CENPK, EIF3E, RAD51, CPSF2, MRPL4, FNTB, GTF2E1, PYROXD1, SMNDC1, ROMO1, GCN1, GRWD1, IPO11, TBCE, RPL31, SKA3, YARS2, URM1,
MZT1, SF3B2, MPHOSPH10, RPL17, LSM6, RPL23A, BANF1, ZMAT5, NUDT4, RPAP1, FEN1, EIF3M, DPH3, MAD2L2, ABCF1, INTS8, YEATS2, RPS21, MNAT1, DDX42, HAUS4, RNMT, MMS19, SART1, NHP2,
WDR1, NOP14, BARD1, TAF8, COG3, CSTF3, CCT5, SURF6, RBM25, PABPC1, SGO1, TOMM40, KRTAP4-2, ESS2, TUBG1, NCBP1, GPN3, SUPV3L1, SETD1A, METAP1, ZMYND8, PNKP, MIS18A, PAM16, LTV1,
RAD9A, CCDC174, NOC2L, ANAPC4, HINFP, PAF1, PFDN1, THOC3, KIF23, WDR33, SEC61G, RBAK-RBAKDN, PPAN, RPS2, H2BC13, BANP, MAD2L1, THAP12, RBM48, NUP54, RPTOR, PREB, H3C13, PSMG3, TTI2,
RPS23, TIMM13, EMC3, CSTF1, NFYB, CEP85, SKIC8, LENG8, IFITM2, POLR1H, PSMD11, HAUS8, NPLOC4, VPS51, RBBP8, RSL1D1, CENPN, GOLGA8K, SLU7, SAE1, ANKRD20A2P, TTC27, SON, GTF3C1, SRCAP,
ORC1, MAU2, EWSR1, GTF2A1, ARL4D, POLR2F, EIF5A, PHB2, CHMP7, INTS4, NUP214, TMEM258, TUBGCP6, MIS12, WARS1, KCMF1, NUP35, SF3A3, GSTT2B, EIF6, IFITM3, ACTR6, NUP107, CMPK1, RBM28,
RPN2, POP7, RTCB, STRAP, PPP1CB, ATP6V1G1, IMP3, LSM3, CDC40, CMTR1, YEATS4, CTU2, HAPSTR1, CENPT, CDT1, TBCA, MED26, METTL16, SCAP, RPS5, RPLP1, MCM3AP, ZNG1B, EMC1, ZNF492,
USP7, PSMG2, SHQ1, MRPL21, NOP16, GTF2H4, CTDP1, PRPF3, DCTN6, COG2, INTS15, UQCC1, CAPZB, ATR, CHCHD4, CFAP298, HYPK, MOCS3, WDR7, NOL7, TLN1, RPSA, CHORDC1, INTS1, BRCA1,
DNAJA3, CENPH, RRP7A, GNL3, GARS1, TUBGCP3, IPO13, MED22, ARFRP1, PTPN11, HNRNPM, GTF2F2, ATP6V1C1, NPM1, PPP1R11, YY1, ATP1A1, UQCRH, CEP192, ELP6, MRPS21, UBE2D3, FAM133B, SLC25A10, UBA3,
TRAPPC8, RABGGTA, RBM14, SRP68, ELAC2, UPF1, NAPA, UBC, ACTR10, MDM2, PI4KA, RFT1, NRF1, VPS33A, UFL1, SOS1, TARDBP, TBCD, GTF2A2, PPA1, PSMC1, TPX2, CPSF3, TTC1, USP5,
GOSR2, EIF4G1, CHMP5, LCE1C, RPL28, EPOP, ALG14, VMP1, RINT1, TOMM20, PGAM1, PLRG1, ZNHIT6, CDK4, ILF2, ZNG1E, EXOSC5, SMG5, THOC5, MED9, TFIP11, RNF14, PHAX, EP400, ADRM1,
AFG2A, RGP1, HOXC10, GGTLC2, ELL, RAD51D, STON1-GTF2A1L, TAMM41, TGS1, SRRT, RFC5, CCNH, EMC7, NCAPD2, RPP30, MED18, RPL41, SART3, NDOR1, KLC2, LSM11, TERF2, TRAIP, POLR1F, NXF1,
PFDN5, BCAR1, MAGOH, UTP18, SLC35E2A, NAA20, KAT5, CST6, DDX59, ZFC3H1, RBM19, RPL36AL, PIK3C3, ZNRD2, MRPL57, ZNHIT3, ZNF253, NUP205, CUL2, SNRNP48, EIF3F, BRCA2, RHOQ, COG6, CCT6A,
EEF1B2, FERMT2, USP10, VPS18, INTS6, METTL3, TMEM167A, HARS2, RUMY2, KCTD10, PPIL1, ZGRF1, E4F1, NCAPH, UBR5, POLD2, KRAS, KIF18B, UPF2, CEP43, TIMM44, OSTC, H2AC4, UNC50, COPS8,
DDX19A, WDR55, GEMIN6, CTR9, DHX16, USP37, PWP1, UBE2M, HNRNPUL2, MCM4, C3orf38, EIF2B1, DCTN4, SEC63, METAP2, GABPB2, RANGAP1, SPDL1, TICAM2, NSMCE1, RPL29, PDCD7, NUP98, RRP1, NOL8,
WTAP, MGAT1, NPB, USP6, TIGD1, EFTUD2, H2BC14, CNOT9, GTF3C5, NOM1, MTRNR2L8, MGA, TPR, SIN3A, PTPA, KANSL2, WDR70, WDR25, ATRIP, TEX10, PCID2, XRCC5, PSAT1, DPH6, TPT1,
PPP4R2, DBF4, MED28, UBE2I, DRG1, RPL34, UTP11, CDK11A, CCT8, TAF1D, ACIN1, ANAPC13, PNPT1, PDAP1, URI1, PRKRA, SLBP, URB2, RTF2, ATP5MF, EXOSC1, SASS6, TRIAP1, SRP9, XPOT,
RAD17, UBA5, HAUS3, ARGFX, RPF2, COX7C, DTYMK, ARF4, WDR83OS, MTPAP, PCED1B, LAMTOR1, CEPT1, LRRC37B, U2SURP, DDX52, TUBGCP5, DDX5, DYNLL1, ATP5F1E, ALYREF, MRPL43, RNF40, ZC3H18, PPIL2,
EIF2S2, RSRC2, ERCC2, NDUFAB1, REV3L, ISG20L2, TADA2A, RPRD1B, COPS9, H2BC6, RBMXL1, GTF3C3, BCL2L1, VMA12, ARID1A, HNRNPCL1, DNM2, ZNF559, SRF, MRPS34, YJU2B, CDC26, UFM1, SETD2, ATP6V1D,
ZNG1C, HCRTR1, CD1D, NPIPA1, MAP1LC3B, RMI1, SREBF1, GTF3C6, CPSF6, NOTCH2NLA, CTNNBL1, POLR3D, EIF2B5, FIBP, ORC5, KIF14, AFG3L2, RNF4, MSTO1, NOL6, SKP1, EIF4B, ZBTB17, NOL12, NUP155,
GAR1, AHCY, COQ4, PPRC1, FGG, SNF8, FAM32A, GOLGA6L1, BOLA2, ZNF574, AAMP, PTPMT1, ADAT3, AP2S1, KRABD5, MRGBP, LPA, TSEN2, H2BC18, TSFM, TAF1A, RAB6A, HNRNPL, SFSWAP, PNO1,
ACD, CENPA, MARS2, NDUFB6, LSM8, NUCLEOLIN, POP1, IARS2, CHTF8, VHL, SDHD, TSPYL5, LETM1, PTPN23, PRDM10, DICER1, DDX11, NELFA, MRPL49, TSG101, ZC3H8, TUBA1C, ICE1, RTF1, CUL1,
RANBP2, OR11H1, COX5B, SPCS2, RNF20, HNRNPU, EIF4G2, NOP9, MKRN1, POLR2H, CAMLG, TAF1B, COPZ1, MST1, HSD17B12, RFC1, TTF2, DDX46, DIS3, NKAPD1, CFDP1, NR2C2, ORC4, FAF2, ATMIN,
PRKRIP1, ADSL, KNL1, ELP2, SUGP1, EEF2KMT, CSH2, GNG3, SGF29, CDIPT, VRK1, LARS1, EIF2B4, POLR3E, TM7SF2, TAF10, MCM10, KRTAP5-7, PPP1CA, BRD4, PPP1R7, BTBD9, TAF2, POT1, 729574,
GLMN, HMGN2, MRPL14, UBFD1, NUDC, OTP, PTK2, FXN, RPS26, CPD, INTS2, CYP27B1, LST1, FAM25G, UXS1, SCD, TERF1, PPP2CA, JAZF1, EXT2, PUM1, ZCRB1, NMT1, TUBGCP4, FANCF,
YPEL5, SF3B6, KHSRP, METTL14, XPO5, POU5F1B, RARS1, OSBP, ICE2, PSMB7, COG4, ELOC, RARS2, NDC1, CHCHD1, TARS2, PRP4K, TMED2, OR4K1, COG8, LYPD2, CHMP3, FARSA, STT3B, ARGLU1,
PALB2, MAPRE1, DCTN3, SMARCE1, KIF2C, SPRING1, CFAP77, BUB1, TIPIN, OR7A17, CENPC, SPDYE2, ATP6V1H, NDUFS5, INTS12, SUGT1, RPS27, METTL17, RIC1, NAPG, ZNF676, TMEM127, SGPP1, TELO2, CLK2,
PLPPR5, CUL3, H2BC4, ISYNA1, SERF2, RPAP3, UTP23, ZNF816-ZNF321P, SEPHS2, DRAP1, RTRAF, PPP1R14B, FOXD4L6, ADAT2, ELOA3BP, ELOVL1, METTL24, NSMCE2, GOLGA8N, UTP25, POGZ, RABL2A, STAT5A, ALG1L1P, XRCC3,
ANAPC15, TULP1, ADAMTSL5, DR1, MRPL27, AP4S1, ZNF687, ZFP36L1, ANLN, SLX1A, CLASRP, UMPS, DIPK1A, TTC4, MRPS11, TOP1, NDUFB8, INS, NOPCHAP1, GTF2H2C, MCMBP, SDAD1, LAMTOR3, PRPF40A, THG1L,
GTF3C4, PCDHGA7, RAB4A, NELFCD, MAT2A, GATAD2A, RAB11A, HSPA8, AATF, SNRPB2, DOHH, PRKAR1A, TEPSIN, USP8, ATXN7L2, POTEG, PDCD6IP, TMSB10, PTCD3, MTFP1, HMGB1, ERCC3, JUN, DNM1, TAF6L,
IPO9, CFL1, GABARAP, ACTR8, ARHGAP11B, WDR88, TUSC3, CAST, RPS19BP1, ASF1B, TMEM240, ZRANB2, DPF2, GALP, TRIM9, INTS14, H2AC20, AK6, MOK, DNTTIP2, SLAIN2, FBN3, ITGA9, RAD54L2, BCCIP,
HMGCS1, HLA-C, CTBP2, MRPL45, CRB2, MRPS23, DRC11, MICOS10, LINC03124, STEAP2, GLRX5, HSF1, ATL2, BRD8, DDX20, NFATC2IP, CYC1, MIEN1, C1QTNF4, MRPL1, CIMIP2A, VPS35, CAPS, H3C12, TRIM49C,
NAF1, GNB1L, HS6ST1, MRPS7, TEKT2, EDEM2, LENG1, C11orf65, TAMALIN, MRPL38, RPE, MRPL34, KBTBD2, NBAS, VCPIP1, DKK1, MPV17L, CRLS1, MRPL51, PPP1R15B, KCNK4, VPS29, KDM8, MRPL53, MRPL35,
NCOR2, PDE1C, RPL26L1, C16orf86, NPIPB5, DHX36, TXNL4B, ZNF407
